Crizotinib (hydrochloride)_RKO
Homo sapiens, Harmonizome dataset Tahoe Therapeutics Tahoe 100M Perturbation Atlas

Crizotinib (hydrochloride) perturbation in RKO cell line (Tahoe Therapeutics)

Set type: drug perturbation
Association: gene-drug perturbation associations by differential expression of gene following drug perturbation
Measurement: gene expression by RNA-seq

Increased expression (100):
PPP1R15A HNRNPA1 SPTAN1 FLNA EEF2 MYH9 SRRM2 CANX KDM3A IGF2BP2 LAMB3 HIVEP2 APLP2 KDM6A BHLHE40 YTHDC1 EIF4B ARGLU1 RPL3 CRIM1 KDM5C PSMD2 HSPA5 BTAF1 HNRNPR
TMF1 KMT2C UBR5 CRY1 MCL1 UBR4 EIF4G1 RAB3GAP1 RBM33 CEP250 BRD2 SAMD4A TSC22D2 CASC3 EXT1 EEF1G DSCAM PPP2R2A RPL4 NUP58 FNBP4 HSP90AB1 SF3A1 YME1L1 KIF1B
JMJD1C DIAPH1 ADAM9 PABPC1 RPS4X DENND5A KAT6A RIOK3 KMT2E CPNE1 OGA SF3B2 HDAC9 RLF MAFF AARS1 SUPT6H PPFIA1 DDX3X ARHGEF2 YTHDF3 FOXO3 RSRC2 RPL14 CREB5
PICALM ENTPD7 PALM2AKAP2 SUPT5H SUCO RBM39 ACIN1 CD274 CALR FXR1 SPAG9 CORO1C RAD23B CCDC50 DDX39B PTPRJ RPL13A USP9X ETS1 TNFRSF10B HSPA8 MTMR3 SPAG5 EPB41L2 RPS18

Decreased expression (100):
MT2A, GAPDH, ACTG1, ZNF438, RPS6, IFI16, SEMA3A, SMURF2, RPL35A, HSP90AA1, DLC1, IMMP2L, TPT1, RPLP0, RPS8, RPS21, POTEF, RPL8, RPLP1, HMGA2, STAT1, ARHGAP22, NAV3, RPL12, HMGA1,
ANTXR2, RAD51B, RPLP2, RPS24, ENO1, RPS19, RPL9, PFN1, RPL30, TMSB10, FHIT, BNC2, SLC38A2, SMYD3, FTL, AHNAK, RPL34, MAPKAP1, HSPD1, MTAP, RPS15, STC1, RPS13, KRR1, RPL23,
TM4SF1, ZBTB20, FRMD4A, EIF2AK2, ZFP36L1, PBX3, TCF12, PHC2, S100A9, GPHN, RPS27A, FLNB, RPL26, KPNB1, PARP14, VPS13B, FAF1, RPL5, ASPH, PDIA3, RPS29, RPL32, RPL35, IQCJ-SCHIP1, CMSS1,
MT1X, RIGI, EXOC4, RPS5, UPP1, RPL7A, EIF4G3, GNAS, TBC1D5, RPL31, RPL28, ANKRD17, SUPT3H, YWHAB, SPIDR, RPS16, C2CD2, PTMA, PHLDA1, PARD3, CENPF, DEK, SP100, DIAPH3, RPS23
